Gene set: (R)-Verapamil (hydrochloride)_HOP62
Species: Homo sapiens
Database: Harmonizome dataset Tahoe Therapeutics Tahoe 100M Perturbation Atlas
Description: (R)-Verapamil (hydrochloride) perturbation in HOP62 cell line (Tahoe Therapeutics)
Set type: drug perturbation
Association: gene-drug perturbation associations by differential expression of gene following drug perturbation
Measurement: gene expression by RNA-seq

Increased expression (100):
NDRG1, PLOD2, ERRFI1, COL5A1, GBE1, MT2A, ENO1, HSP90AA1, TRIO, AKAP12, UACA, KCNMA1, NAV1, RFX8, NAV2, TPT1, LDHA, SEPTIN9, CXCL8, HSP90AB1, COL6A3, RPS6, RRM2, PITPNC1, SIPA1L3,
DTNA, RPL12, AFF3, CD44, HSPA8, LAMB3, TNS1, PTPRM, TOP2A, RPS8, RPS4X, BACE2, FAM13A, RUNX1, PODXL, SPTBN1, CALM1, IGF2, IGFBP3, SYNE2, EMP1, PLEC, MKI67, SEMA4B, WWOX,
FLNB, MT1E, TAC4, TM4SF1, RPS12, DDIT4, DUSP6, ANGPTL4, ITGA2, G0S2, RPS3, RPL23, YBX1, DIAPH2, MPRIP, ANXA2, SMC4, ERO1A, CAPN2, SLC2A3, ITGA3, PRKDC, ASAP2, RPLP1, RASA3,
ASPH, KTN1, FRMD4A, ADM, ANKRD11, HSPD1, HLA-B, RPL37, MMP12, LIMS1, RPL37A, SPOCK1, RACK1, DEK, RPL26, MMP14, CENPF, RPS2, MARCHF3, AXL, AMPD3, APP, MYH9, SET, HNRNPA2B1

Decreased expression (100):
SERPINE1, HMGA2, FN1, TMSB10, FNDC3B, GAPDH, VCL, EXT1, RTN4, SPARC, TENM2, CDH13, ACTG1, GLIS3, SETD5, VIM, PHLDA1, BCAT1, EGR1, ZFAND3, COL1A1, LOX, SBF2, ANKRD28, COL6A1,
OSMR, LOC112694756, SMURF2, IGFBP4, CD109, PTMA, PDE10A, TGFBI, INHBA, PDLIM5, NECTIN2, PCNX4, TUBB6, CLMP, PABPC1, HERC4, HP1BP3, ZBTB20, RASSF8, PLEKHA5, VMP1, UBR5, PTPN12, P4HB, PTPRG,
CBFA2T2, TMEM263, COL6A2, TNNC1, TSC22D2, BICD1, CUX1, BIRC6, ZCCHC7, MSN, VASP, NECTIN3, WASF2, SDK1, RASA2, NAMPT, TAGLN2, RRBP1, FSTL1, HDLBP, ARF4, GLG1, ACTN4, BTRC, TAOK1,
PCNX1, FAM193A, ZNF207, NR3C1, PDIA3, APBB2, EXOC6B, KLF7, STRN3, MAP3K2, SPAG9, GSK3B, ZNF609, AKT3, SAMD4A, NUMB, RAI14, TXNIP, ELL2, MBD5, ETNK1, NF1, ANKRD17, RB1CC1, NABP1
